Organism: Homo sapiens
Source: Enrichr library RNAseq Automatic GEO Signatures Human
Set type: genes differentially expressed between conditions of a GEO RNA-seq study

Up-regulated or higher (250):
MPIG6B CH507-9B2.3 SRARP C19orf33 SLC44A4 ZMYND12 UGT1A5 ZKSCAN7 ZNF154 PI3 HSFX2 PHGDH TUBA8 ST6GALNAC4P1 OSR1 SLC19A3 AGR2 C2CD2 TMEM229B CAV2 CAMK1D XK TBL1XR1 SLC34A2 LCN2
ANXA1 CCDC148 SOSTDC1 PLA2G4E FCF1P2 CNPY1 SCAND2P PGAP4 TPRG1 RP11-473P24.2 BCAM GLIPR1L2 ZNF878 AP000580.1 CALM2 SGPP2 CYP4F12 MYCN SPTSSB CDRT4 ANAPC13 THOC7 PPM1J FREM1 MEP1B
ME3 PCDHGB2 RP11-486A14.1 MATN4 POU2AF3 PTPRD DLGAP3 FYN PLAAT2 EIF4E3 CCER2 PPT2-EGFL8 RPL13AP5 PLEKHG1 KLF12 MGLL CEACAM1 GPD1L SVOPL CPNE5 PRPS2 AKAP19 PMM1 UGT1A6 IFITM1
FANCL RNASE6 KB-1269D1.8 DOC2GP CYP4B1 SLC22A9 DPY19L2P4 SPAAR SERPINA5 DNAJC25-GNG10 RP11-77H9.1 PXDC1 SYNPO2 CREB3L1 TSPO RPL32 RP5-864K19.6 CYP1B1 TBL1X CTF1 GPRC5D PLA2G4B RPL29 COMMD6 ZNF583
NHERF4 TBX18 RP11-153M7.3 ACP3 RPL21P119 HMGN2P46 PTGS1 SNHG28 ZNF83 SLC2A10 CASP10 FOXL2NB ANKRD31 RMI2 BTF3L4P2 UPK1A ODAM CTC-359D24.3 FAM177A1 AGGF1P1 GS1-393G12.13 CARD11 AGFG1 DOCK3 GLYCTK
FUT2BP C4B BCL2L14 FOLR1 TMEM265 CD99 RP11-61L23.2 ZNF415 PRH1-PRR4 BHLHE40 UGT1A10 HERC5 PRDX3P1 AC024592.12 NOSTRIN CKAP4 CBS NCCRP1 SPDYE15 NFAM1 MYOM1 MGAT3 CUL4B ZC3H12D TDRD12
AL358852.1 CLIC4 FAHD2P1 PF4 DEF6 PLPP1 UGT1A4 COL9A2 ERFE SLC39A8 TPST2 SSR4P1 RUNX3 EDAR RP11-153I24.5 LPAR6 CLEC4E ABI3BP CELF5 APBA1 STEAP2 ADAM1B SPR FERMT3 ZSCAN18
ARPC2 FEZ2 MAP3K13 ADTRP HSD11B2 SLC66A3 ITGAX ARL6IP5 TFRC SUMO3 HTR3B FAM3D AKR1C2 HSF2BP NPFFR1 ALOX15 LYPD6B KNG1 PHYH CDH7 RP11-248C1.3 ANXA3 CLCN3P1 MSRB2 IGFBP4
AC024937.6 PRSS23 METRNL EFNB2 AL513523.2 CLYBL GNAL NRCAM C2orf66 CNGA1 RPS3A PDE4D ENPP6 ZNF438 SMIM35 ALDH3A2 SARDH SHD CDC42EP5 RP11-326A19.5 RND3 STING1 CTD-3105H18.14 RIMS2 MTHFD2P1
APOL6 CSTA C3orf85 AC129492.1 ITGB2 FAAHP1 IDH1 CFD MAP3K8 CTD-2192J16.22 CIMIP2C EPPIN PTMAP1 FCAMR TRAM1L1 LILRA6 NUPR1 VIPR1 ZNF559-ZNF177 ZG16B RP11-864N7.2 TRIM2 AL513523.1 PROSER2 AUTS2

Down-regulated or lower (250):
RPP30, SMURF2P1, WASF3, TFAM, TNC, AL513122.2, AOC2, PDCD11, RP11-529K1.3, ADORA2A, CDK3, KIF11, RP11-690I21.1, HCFC1, SHTN1, C6orf52, DHX37, ERCC6L, WDR81, L1CAM, ACADSB, CH17-431G21.1, NPAP1, DDR2, IDE,
RAB29, VARS2, TTLL9, AC002398.9, CSNK1D, KSR2, GRWD1, CTD-2575K13.6, KCNF1, RBP1, ZC3H13, WASHC2C, AC009065.1, EPOP, FOXO3B, RP11-434D12.1, ADAP2, AC016712.1, MGAT4C, RECQL, ZPBP2, RP11-468E2.1, KMT2B, INKA2, RP11-80H5.5,
NPHP3-ACAD11, NLRC5, EIF3A, CHIT1, CHUK, ZSWIM8, CELF3, RP11-449H3.3, KIFBP, PPRC1, AC010547.9, DPY19L2P5, PARG, KMT2D, H3P6, IFIT2, TPSP2, HMGB3P20, AC090094.1, DNAJB12, KCNRG, KIF20B, CDC42BPG, FZD9, PPP2R2D,
ABRAXAS2, DUSP8P5, RP11-561B11.2, PLGLB2, CD160, CHD5, CSTF2T, CTC-487M23.8, RP11-12J10.3, DAQB-143M3.10, CSRNP2, H2AC17, DND1, RP11-169L17.3, RP11-123K3.4, VTI1A, ADAMTS6, CPA2, ZNF710, SEMA6A, GPR18, CORO7-PAM16, GCN1, MAP3K3, EME2,
SLC22A13, LRRC46, ZWINT, ERCC6, FAM3C2P, DCDC2, TERT, WASHC2FP, RP11-173M1.5, SYS1-DBNDD2, KSR1, GABRP, CPAP, AC213203.1, ZCCHC12, DENND2A, PDE6C, RP11-666O2.4, RP11-586D19.1, SETD1B, GGNBP1, POLE, RP11-504G3.4, TSSK4, DDX51,
RP11-392E22.9, ESPL1, C2CD3, RPL23AP53, KLK13, AGAP13P, POLL, MAPK8, PRKAA2, MAST4, KRR1P1, ZNF74, MKI67, ATP13A1, ASAH2B, TAS2R3, CYP2A6, TP53INP1, TSPO2, ZBED6, ADGRF4, CTR9, AC002310.11, SLC7A5P2, FBRSL1,
OGA, AL022067.1, RRN3P2, HIF1AN, NCOA5, PI4K2A, RP11-77K12.5, SP2, UPF3AP3, MOCS3, ACOT2, RP11-497H16.7, LHX4, TATDN2P2, MMS19, THSD1, CDKN1B, ZRANB1, RP11-544M22.13, RP11-106M3.2, NPIPB4, H3C15, BAG3, OSBPL6, HPS6,
NOS1, GUSBP9, PIEZO2, PEAK3, ACTR1A, MGRN1, AC243687.1, VCL, NDOR1, MCL1, ANKLE2, SHOC2, HCG9P5, FTSJ3, SEC24C, RP11-460E7.8, TAF5, RP11-178L8.4, AGAP5, GLS2, CLEC7A, RASGRF1, DNMBP, H2AC13, HGFAC,
CH17-64J14.4, CABCOCO1, SLC38A12, HSPA8P15, FCN1, PTGER4, PITPNC1, BCL2L2-PABPN1, AIRE, SLFN11, WHRN, RP11-458D21.5, TNKS2, RP11-598P20.3, KATNIP, BZW1P2, OXCT1, GBF1, FABP5P7, NOLC1, PMS2P6, PAGR1, TCAF1P1, CREBBP, LDB1,
RP11-438J1.1, TEX19, GTF2H2B, RP11-1212A22.1, AGAP6, LOC102724560, POLR3A, GUCY1B2, DYRK1B, NRL, ACOT1, RP13-33H18.1, H3C14, AC010287.1, PRKXP1, RELL1, MAOB, WDR11, SPDYE10, EPHA4, RP11-1035H13.3, OBP2B, ALDH16A1, HNRNPF, RP11-45M22.4

Gene list: Mrna Sequencing Colorectal Organoids GSE143505 1
Study: GSE143505
